# methoxamine-2848

Organism: Homo sapiens
Source: Harmonizome dataset CMAP Signatures of Differentially Expressed Genes for Small Molecules
Set type: small molecule perturbation
Association: gene-small molecule associations by differential expression of gene following small molecule perturbation
Measurement: gene expression by microarray

Increased expression (99):
ADGRL1 AGRN AKAP8L ANKH APOC1 ATP6V1C1 ATXN2L BORCS6 BRF1 C2 CACNA1H CACNB2 CACNG1 CACYBP CASP2 CCDC68 CDK3 CEP250 CHI3L1 CLEC11A CNIH3 COL18A1 COX6A2 CTSF CXXC1
DBP DDX51 DHODH DUSP1 DYNC1LI2 EIF1 FAM110B FFAR2 FHL1 FKRP FZR1 GAB1 GABRB2 GCNT2 GEM GTF2A1 HSF1 IDS INHBE ITGB4 JAG2 KDM4B KHK KYNU LILRB3
MAPK10 MAPRE3 MUC5B MYL6 MYOC NEDD9 NME5 PADI1 PALM PCDHB6 PFKL PLEKHH3 POU3F2 PPFIBP2 PPIL2 PRRG2 RABGAP1 RCBTB2 RNF43 RUNX2 SCAP SH3BP2 SIVA1 SLC48A1 SMARCA4
SOCS7 STAC SUN2 SUPT6H TAF7L TBC1D30 TGIF2 TK2 TMC6 TMEM53 TNFAIP3 TNFRSF10C TRAK1 TRIO VPS50 YIPF2 ZBED1 ZFHX4 ZFPL1 ZMIZ2 ZNF14 ZNF446 ZNF592 ZZEF1

Decreased expression (97):
- RPL23AP32 (ribosomal protein L23a pseudogene 32)
- BIK (BCL2 interacting killer)
- LRRC37A2 (leucine rich repeat containing 37 member A2)
- CLGN (calmegin)
- CAPG (capping actin protein, gelsolin like)
- LRP2 (LDL receptor related protein 2)
- RHOH (ras homolog family member H)
- C1orf105 (chromosome 1 open reading frame 105)
- VGF (VGF nerve growth factor inducible)
- DENND2B (DENN domain containing 2B)
- B4GALT2 (beta-1,4-galactosyltransferase 2)
- GNAZ (G protein subunit alpha z)
- INKA2 (inka box actin regulator 2)
- POLH (DNA polymerase eta)
- PIM2 (Pim-2 proto-oncogene, serine/threonine kinase)
- POMT2 (protein O-mannosyltransferase 2)
- H2BC17 (H2B clustered histone 17)
- LPXN (leupaxin)
- ARC (activity regulated cytoskeleton associated protein)
- FARP2 (FERM, ARH/RhoGEF and pleckstrin domain protein 2)
- ECHDC1 (ethylmalonyl-CoA decarboxylase 1)
- WDR33 (WD repeat domain 33)
- EPHA2 (EPH receptor A2)
- TLR5 (toll like receptor 5)
- SPON2 (spondin 2)
- CAMK4 (calcium/calmodulin dependent protein kinase IV)
- MCOLN1 (mucolipin TRP cation channel 1)
- DNAJB2 (DnaJ heat shock protein family (Hsp40) member B2)
- QSER1 (glutamine and serine rich 1)
- MB (myoglobin)
- APBB3 (amyloid beta precursor protein binding family B member 3)
- PRR4 (proline rich 4)
- CLN6 (CLN6 transmembrane ER protein)
- CNNM1 (cyclin and CBS domain divalent metal cation transport mediator 1)
- GTF3C5 (general transcription factor IIIC subunit 5)
- TPK1 (thiamin pyrophosphokinase 1)
- GPR27 (G protein-coupled receptor 27)
- RPL10L (ribosomal protein L10 like)
- LRCH1 (leucine rich repeats and calponin homology domain containing 1)
- TUBA3C (tubulin alpha 3c)
- AGPAT3 (1-acylglycerol-3-phosphate O-acyltransferase 3)
- POLR1F (RNA polymerase I subunit F)
- ZNF34 (zinc finger protein 34)
- SLC12A6 (solute carrier family 12 member 6)
- NIPAL2 (NIPA like domain containing 2)
- PAIP2B (poly(A) binding protein interacting protein 2B)
- RLN1 (relaxin 1)
- LYRM9 (LYR motif containing 9)
- JMJD4 (jumonji domain containing 4)
- GASK1B (golgi associated kinase 1B)
- HP1BP3 (heterochromatin protein 1 binding protein 3)
- RAB40C (RAB40C, member RAS oncogene family)
- ALOX15 (arachidonate 15-lipoxygenase)
- NPTX1 (neuronal pentraxin 1)
- DUSP2 (dual specificity phosphatase 2)
- FAM184A (family with sequence similarity 184 member A)
- SPRYD7 (SPRY domain containing 7)
- INPP5J (inositol polyphosphate-5-phosphatase J)
- SIX1 (SIX homeobox 1)
- SMA4
- CIC (capicua transcriptional repressor)
- COL4A5 (collagen type IV alpha 5 chain)
- SYNC (syncoilin, intermediate filament protein)
- ZNF136 (zinc finger protein 136)
- CDC42SE1 (CDC42 small effector 1)
- H2AC16 (H2A clustered histone 16)
- HLA-J (major histocompatibility complex, class I, J (pseudogene))
- NPY1R (neuropeptide Y receptor Y1)
- TOP6BL (TOP6B like initiator of meiotic double strand breaks)
- CORT (cortistatin)
- PCBP4 (poly(rC) binding protein 4)
- RAB33B (RAB33B, member RAS oncogene family)
- WLS (Wnt ligand secretion mediator)
- CALCOCO1 (calcium binding and coiled-coil domain 1)
- ZNF141 (zinc finger protein 141)
- RAB30 (RAB30, member RAS oncogene family)
- SLC44A1 (solute carrier family 44 member 1)
- CSTA (cystatin A)
- ANKEF1 (ankyrin repeat and EF-hand domain containing 1)
- TRIM36 (tripartite motif containing 36)
- CA11 (carbonic anhydrase 11 (inactive))
- H2BC7 (H2B clustered histone 7)
- FLRT3 (fibronectin leucine rich transmembrane protein 3)
- SETD1A (SET domain containing 1A, histone lysine methyltransferase)
- MEFV (MEFV innate immunity regulator, pyrin)
- TANC2 (tetratricopeptide repeat, ankyrin repeat and coiled-coil containing 2)
- DGCR11 (DiGeorge syndrome critical region gene 11)
- SCNN1B (sodium channel epithelial 1 subunit beta)
- STRN (striatin)
- EMSY (EMSY transcriptional repressor, BRCA2 interacting)
- ASH1L (ASH1 like histone lysine methyltransferase)
- KLHL21 (kelch like family member 21)
- FGF23 (fibroblast growth factor 23)
- MDM4 (MDM4 regulator of p53)
- PCDHB3 (protocadherin beta 3)
- PHEX (phosphate regulating endopeptidase X-linked)
- ACTR8 (actin related protein 8)
